# TRIM29

Organism: Homo sapiens
Source: Enrichr library LINCS L1000 CRISPR KO Consensus Sigs
Set type: genes differentially expressed after knockdown, knockout, mutation or overexpression of the named gene
Resource: https://maayanlab.cloud/sigcom-lincs/#/Download

Up-regulated or higher (241):
SCGB2A2, EXT1, KRT7, JUND, MICAL1, PTK2B, CCNL1, GLA, GUCY1A1, TRPS1, SNAI2, CTSA, RBP4, MAGEA12, MFSD12, GADD45A, ARHGEF18, MARK4, TRIB3, PNMA2, MAGEA1, ANGPTL4, CXCL10, IGSF3, S100A11,
ITPKB, MBP, P4HA2, HSPA6, GNAS, GAREM1, CHI3L1, CLIP2, TUBA4A, ELF5, SLC3A1, PEG10, AGAP1, COL9A2, TGFB1, UBE2Q1, NCALD, SF3B2, RBM34, SLC7A5, STC2, SNRNP70, LYPD3, ATF7IP, FBN2,
SENP6, RRBP1, PLIN2, PROM1, HSF1, IGLL1, TICAM1, ASL, FAM110B, STIP1, BCL3, PUF60, PFKL, FADS3, EZR, ZFP36, KRT16, RFTN1, MAGEA3, TAGLN2, CCDC86, PGGHG, SLC38A1, KLHL24, NPIPA1,
DAB2, GOLGA8A, KRT17, IRF7, KLF6, PPL, JUNB, SPATS2L, SERPINB2, TIMM22, KLF9, RORA, PLEKHM1, MINK1, ALDH8A1, NCDN, INHBB, PTN, ADAMTS5, HSPA2, VNN1, HECA, ANKRD11, USP47, POSTN,
HIPK2, TMEM259, DNAJC2, CSNK1E, BRD4, HSPB1, DDAH1, CCNE1, KLF5, IER5, BIK, ZSWIM8, KLF13, ACTN4, DSP, MGLL, OSBPL10, LTF, CDA, SPATA20, PPP1R15A, ABCG1, CCN3, IGF2R, ZNF91,
OFD1, MGRN1, WSB1, NOTCH1, MAGEA6, HSPA1A, DNM1L, CRYAB, TRIM29, SFN, ADRM1, PRSS21, GPI, SCRIB, BBOX1, HMOX1, KRT6A, DAAM2, INA, KRT14, RANGAP1, AMDHD2, BLNK, KRAS, AUTS2,
TUFT1, SLC2A1, MAGEA4, PPP2R5E, BHMT2, BSG, KLK5, RGS16, CA12, ZIC1, TACSTD2, RRAGC, NXN, LY6E, TIMP2, PDZD2, KRT19, MYH9, ACTN1, ALAS1, ANGPT1, MAP7, PFN2, CBX6, KDM6B,
SYNCRIP, EFHD1, SQSTM1, RRAGD, MVP, CPM, EDN1, KRT23, PLBD1, PARP8, IL17RB, CDKN1A, PLXND1, BOP1, PI4KA, DNAJB2, SRRT, SCGB1D2, NPC1, RELB, PERP, TPBG, FNDC3B, INPPL1, DGCR2,
USP25, SERPINB5, FTH1, VTCN1, TLN1, TRAF3IP2, STK26, FOXD1, SLC2A6, ASXL1, PFKP, PLAAT3, CPSF1, POLG2, ANKRD12, FOLR1, PILRB, INPP4B, GALNT2, CEBPG, ARHGEF7, PXDC1, NDRG1, DGKZ, MYC,
RND3, NRCAM, CTSV, SBF1, ZNF395, CAP1, MEST, ELF4, SWAP70, TRIB1, CREB1, EPS8L2, TES, PON3, SMAD7, BMP2

Down-regulated or lower (245):
ABHD10, ACAT1, ADH1B, ADH1C, ADIPOQ, AKAP7, ALCAM, ALDH1A2, ALDH1A3, ALDH9A1, ALOX5, AMPD1, ANXA2, AOC3, ARL3, ASF1A, ASH2L, ATG3, ATP10B, ATP1A2, ATP5PD, ATRAID, B4GAT1, BEX3, C1R,
C3, C7, CADPS2, CAMLG, CAPZA2, CASP10, CAV1, CCL21, CCNA2, CD1D, CD2, CD3D, CD93, CDC42EP4, CDCA4, CDH2, CDKN1B, CDKN2C, CEACAM5, CETN2, CFH, CFI, CHEK2, CHRDL1, CLCA1,
CNOT8, COA1, COL14A1, COPS4, COQ2, COQ8A, COQ9, COXFA4, CPOX, CPVL, CSTA, CXCL12, CYP1B1, DCXR, DEFA6, DES, DET1, DHCR24, DHRS3, DLGAP5, DLK1, DMBT1, DPYD, DPYSL3, DTL,
DUOX2, DYNLT3, DYRK4, EAPP, ECI2, EEF1A2, EFEMP1, EIF1AY, ELK3, ELOVL6, EPHB2, ERLIN2, ESR1, FAM171A1, FBLN1, FCGBP, FRZB, GALNT12, GALNT6, GAPDH, GIMAP4, GOLM1, GPA33, GRAMD1C, GREB1,
GSTO1, GTF2H5, HADH, HBB, HMGB3, HS3ST1, HSDL2, IFT52, IGF1, ITGB3BP, JPT1, KCTD3, KDM5D, KLF10, KRCC1, KRT13, L1TD1, LCN2, LGALS3BP, LIPT1, LMO2, LPAR6, LSM1, LSM5, LST1,
LY86, LYZ, MAP2K6, MB, MCUB, MDK, MFAP4, MGP, MRPL58, MRPS16, MSLN, MSMB, MTUS1, MYH2, MYL2, NAAA, NAT1, NCK1, NDN, NDUFAB1, NDUFB5, NEK2, NELL2, NIPSNAP2, NLGN4X,
NPY1R, NR2F2, NSL1, NUCKS1, NUP37, OIP5, OLFM1, PARM1, PCM1, PCOLCE, PCYOX1L, PDLIM3, PHLDA1, PLA2G2A, PLAC8, PLK1, PLN, PLPBP, POLE2, PRDX2, PRDX3, PRKAR2B, PRKCA, PRPS2, PSIP1,
PSME1, PSPH, PYCARD, R3HDM2, RARRES1, RARRES2, RBP1, RCN2, RDH11, RELN, RHOT1, RMI1, RNASEH2A, RPA3, RPL39L, RPP40, RPS17, RPS4Y1, RUVBL1, SDHD, SELENBP1, SELENOP, SELENOW, SERINC5, SERPINE2,
SERPINF1, SIVA1, SKP1, SLC25A15, SLC35A5, SLC39A8, SLC44A4, SORBS1, SORD, SPARC, SPARCL1, SPC25, ST6GAL1, STEAP1, STOML2, SUB1, SYBU, TAL1, TBL1XR1, TCIM, TDP1, TFF1, TFF3, TFPI, THBS1,
THYN1, TM7SF2, TMEM14B, TMEM38B, TMT1A, TNC, TRIB2, TSPAN7, TSPAN8, TTC19, UQCRC2, USP7, VAMP5, WFDC2, WNT5A, XPO7, ZCCHC24, ZNF217, ZNF32, ZNF532
